Screen: Cell-essential genes in HT115
Species: Homo sapiens
Database: BioGRID ORCS
Description: To identify gene hits at an FDR < 0.05, ORCS estimated FDRs for the CERES Avana dataset using customized gold-standard positive and negative sets of genes. The custom positive set included genes essential in at least 90% of cell lines in both the CERES Avana dataset (PMID:29083409) and the 10 lines included in Bertomeu et al. (PMID:29038160). The custom negative set included genes essential in zero cell lines from one of the two datasets and in <=10% of the other dataset.
Cells: HT115 (Colonic Cancer Cell Line)
Setup: Timecourse, 21 Days
Phenotype: cell proliferation
Library: Avana (CRISPRn, knockout, Cas9)
Format: Pool, negative selection
Genes scored: 17670
Analysis: CERES
Hit criterion: Score.2 (FDR) < 0.05
Study: Meyers RM (2017), PMID 29083409

Hits (2102):
PSMB3, POLR2L, WEE1, SNRPD1, TBC1D3C, PRELID1, SS18L2, PRPF19, DDB1, RPL23, RAN, MYC, RPS20, RACK1, YRDC, PSMA6, EEF2, SF1, COPA, ZMAT2, PSMB6, SF3A1, POLE2, RRM2, CCT3,
PSMA1, TXNL4A, PSMA3, CDCA8, VCP, NIP7, PSMD7, LSM2, VPS25, EIF2S1, AIRIM, AARS1, POLR3A, NCBP2, CDC123, TOP2A, FARSB, SNAPC3, SNRNP200, RBM22, RUVBL1, HAUS1, DBR1, LUC7L3, GEMIN5,
WDR82, DONSON, RPS9, YARS1, BIRC5, RPP21, PPWD1, FCF1, MAK16, RPS11, PHF5A, CLNS1A, CDC23, INTS11, PSMD14, FAU, PSMA2, DYNLRB1, ATP6V0C, MED11, KPNB1, RPL12, NUF2, RPL18, CDC5L,
RPL4, POLR1C, SNRPF, NUP93, SRSF7, RPL10A, RSL24D1, SF3B4, SARS1, HNRNPK, DDX56, PCNA, CHAF1B, POLR2B, CDC27, UTP15, CDK1, GINS2, BUD31, TSR1, PAFAH1B1, COPB1, RFC2, MASTL, SNRPB,
NCAPG, TARS1, SMU1, PDRG1, KIF18A, DDX49, PELP1, DTYMK, LRR1, SRSF2, RPL37, ORC6, SNRPG, ETF1, NELFB, RPS29, MED30, POLR3B, GINS1, NUP43, RNPC3, TRMT112, XAB2, POLR2J, CSNK2B,
NEDD8, UTP4, BUB3, PSMD6, CDK7, NAE1, TIMELESS, DNAJC17, PSMC3, PRPF8, PMPCA, PSMD4, DAD1, RNGTT, CLTC, ESPL1, ZPR1, TRRAP, PLK1, SRSF11, DDX41, HSPA9, CPSF2, NARS1, SF3B5,
ATP6V0B, SF3A2, SNAPC1, CENATAC, XRCC6, CDC16, BUD23, DTL, PUF60, RPS25, PRC1, TRAPPC1, DPAGT1, TOMM22, POP5, LYRM4, POLR2A, ANKLE2, CDC45, GUK1, PSMA5, COPB2, ACTL6A, GPN1, PCBP2,
RPL24, CCT4, RPS6, URB1, PSMB4, SOD1, ATP6V1F, RRM1, CTCF, RUVBL2, DHX37, CPSF4, PAK1IP1, U2AF1, RFC3, MCM5, SNW1, GTF2B, MTBP, SAE1, RAE1, PSMG4, POLR3K, POLR2I, ZNHIT2,
MIS18BP1, ATP6V1B2, KIF11, POLR3H, COPG1, MCM2, POLD3, CDC7, RCC1, SAP30BP, THAP1, SNRPA1, EXOSC8, ANAPC11, ECD, MCM7, RPL27, DHX8, CHMP6, GPN2, SNRPE, PSMB5, RPS15A, RPL8, SYS1,
NOC3L, COPS6, RPL5, CCNA2, ATP2A2, CDC20, INTS3, NCBP1, YARS2, DDX47, TAF6, RACGAP1, CPSF1, METTL16, RABGGTB, POLA2, TRAPPC3, ERH, NOL10, SPOUT1, RPL9, MED8, NUDT21, SF3B3, COPS5,
TBC1D3H, TXN, XPO1, ATP1A1, GTF2E1, NOP10, NMT1, BCLAF1, XRN2, SEC13, DYNC1H1, USP36, GEMIN6, CIAO3, PPA1, CENPW, SPC24, SMC2, KARS1, TRNT1, INTS9, NSF, VARS1, POLR1A, CIAO1,
MTREX, PCBP1, MED4, GTPBP4, ADSL, PSMA7, NAA50, NFS1, MMS22L, WDR75, SMC3, ZMAT5, MARS2, NVL, EIF5, RPAP1, SNAPC5, SDE2, BRF2, DDX54, PNPT1, NHLRC2, MAD2L2, SRP54, NEDD1,
CRCP, ARIH1, DUT, FEN1, ALG11, TIMM10, COPS4, PDCD11, GTF2A2, SLC7A6OS, BUB1B, WDR18, SUPT5H, SMC4, MRPL21, RTCB, CENPK, SUPT6H, PAXBP1, SBDS, RBM39, MTOR, WBP11, EIF3CL, PSMA4,
UBA2, CHMP2A, CENPN, YJU2, PRELID3B, EIF4A1, ECT2, AURKB, METTL14, EIF2B3, ELOB, SRBD1, DNM2, TAF1C, PFDN2, CAPZB, POLR3F, EIF3E, LSM8, RBBP5, NMD3, SRSF1, PKMYT1, UBR4, ESF1,
POLR2E, ALG2, RPL7, PRIM1, RPS17, RPL32, LTO1, NUP133, TUBG1, NIFK, ALDOA, RPA1, COPS3, WDR43, CRNKL1, UBL5, TAF5, PRPF31, PSMC5, TPX2, PCID2, PRMT1, CDIPT, FBL, TONSL,
SSU72, HARS1, NOP56, RPL38, ARL2, RPL37A, CDK9, TBCB, HNRNPC, UBTF, RPL14, TRAPPC4, RPLP2, EIF2B2, RPS24, SNRPC, CKAP5, RPS13, USP8, TFRC, RABGGTA, RBM8A, DPH3, RAD9A, PSMB2,
LONP1, SUPT16H, CIAPIN1, GINS3, TMED7, TUBGCP2, POLE, EIF3A, NOP58, DDX10, NCAPG2, SRSF3, IARS2, DHX15, SLC39A7, ANAPC2, INTS5, DDX55, PMF1, PSMD13, SNRNP25, CARS1, PRPF38B, ATP6V1G1, TCP1,
FNTB, CUL2, POLD1, HAUS5, PPP1R2, CSE1L, AURKA, MDN1, POLR2D, RPS19, SCAP, DYNC1I2, ZBTB11, SCFD1, RPS28, TRAIP, KAT8, SSRP1, RPS8, SMG1, WDR74, SFPQ, NOL9, DHX33, DCTN6,
UBE2N, OSGEP, CSTF1, CCT2, SF3A3, SEC61A1, BMS1, TMA16, RPL11, RBM14, CMTR1, CDT1, EIF1AD, U2AF2, CHERP, IPO11, PWP2, KIN, CNOT3, AFG2B, ELL, PCF11, THOC7, RPAIN, EXOSC4,
ELP3, SLU7, RPL19, TARDBP, WDR12, PRKRA, SNRPD2, FBXO5, TICRR, MCM4, NSA2, HSPD1, PHB1, PSMD3, BORA, HNRNPH1, RPS16, PELO, ATP6V1D, SNRNP35, TARS2, MFAP1, ACTR2, RAD21, ELP6,
SNAPC2, SBNO1, TNPO3, AHCTF1, SUMO2, YKT6, CINP, SUPV3L1, EIF5A, CDC6, USP5, SPC25, DDX59, RPP30, MRPL33, CWC22, WARS1, DHPS, UBE2M, MTPAP, UTP20, NDC80, EIF3D, ARMC7, COG3,
ISCU, SRP14, LSM3, AFG2A, SCD, RARS2, MRPL38, EIF3H, VPS13D, IK, ATP6V1A, FOXD4, COPE, RPLP0, MRPS21, NUTF2, RPL3, WDR5, RPL35, PPP6C, UPF1, ELP5, SNRNP27, WDHD1, ROMO1,
BRD4, CDAN1, DHDDS, MBTPS1, HYOU1, MRPS11, NOP2, PI4KA, CLP1, TRIAP1, NACA, THOC1, RPS15, EEF1A1, RPN1, WDR1, EMC3, RPL13, CHD4, RPL27A, HSPA5, EXOSC10, POLR2G, KRI1, EIF3M,
AP2M1, IMP3, EIF3G, DSN1, TRAPPC8, KIF23, HSPE1, USPL1, POLR1B, EIF3I, YJU2B, RRP12, PPP4C, WDR77, GSPT1, SNU13, CDK4, MIS18A, PRPF38A, FMC1-LUC7L2, RPS3, TOP3A, RBM25, PRPF4, NCAPD3,
HINFP, HAUS6, MRPL57, WNK1, CFAP298, UQCRC2, NOP16, PSMC6, DHODH, MRPS23, TPR, H2BC11, SMG6, CIAO2B, PTBP1, NRDE2, GRB2, MNAT1, CTPS1, TANGO6, GNL2, EXOSC6, GGPS1, ISY1, TUBB,
MARS1, POLR1H, CHEK1, DARS1, ELP1, PRMT5, PGS1, IARS1, MRPL45, CENPH, GINS4, NSMCE3, HIRA, NRF1, SF3B2, RPA3, RPL31, SMG5, ARFRP1, EIF4G2, CHMP5, ATF4, RPS18, HEATR1, PGD,
PPIH, PSMC2, UPF2, GTF3A, PTCD3, TOPBP1, TINF2, SRRM1, RNMT, MRPS14, ARCN1, EPRS1, SMN2, PSMD12, OR4F4, RPS14, RAB6A, MAT2A, TSG101, CHAF1A, PKM, UBE2I, NUP85, IFITM3, GOSR2,
RPP14, VMP1, INCENP, STX5, SEH1L, ABCE1, ATP6V1E1, CHORDC1, SART1, EIF4E, PFN1, HECTD1, SUGP1, PPP1R12A, SNF8, RPS12, RPL17, POLR1E, OSTC, WDR55, EFTUD2, MED6, CDC73, PPP1R15B, BYSL,
IMP4, CEP192, KCMF1, LETM1, LSM7, SACM1L, GMPS, PFDN6, PSMD1, PHB2, PABPC1, RRN3, SAP18, CSTF3, COPS8, RIC1, RPS27A, DCTN5, NLE1, HAUS4, RPTOR, ZNF830, SF3B1, TAMM41, CDC37,
POLR2K, SRP72, RSL1D1, POLR2C, DENR, BCL2L1, PAM16, SREBF1, PTPN23, PSMD11, SNIP1, QARS1, PIK3C3, NUS1, ANAPC4, MVK, RBM48, SRSF6, SDHD, ERCC2, DIS3, ACTR6, MED17, RIOK1, ZBTB7A,
PPAN, TUBGCP5, PHAX, PMPCB, MRPL12, MPHOSPH10, VPS51, RPS5, CUL1, RPL26, U2SURP, CMPK1, TUBGCP3, RRS1, TAF7, EXOSC5, GRPEL1, RBM17, PRPF3, SYF2, POLR3E, KANSL3, ELAC2, NPLOC4, AFG3L2,
EIF4A3, PRPF6, PTPA, H3C15, EXOSC2, DNAJA3, NUP214, RFC5, CEBPZ, SMARCB1, TAF8, COX7C, GEMIN4, NUP205, RANGAP1, PPP1R8, SKIC8, GARS1, GAPDH, MRPL4, UBAP1, ATR, NOL6, BRF1, TAF10,
UFD1, INTS1, TRAPPC5, ACTB, VPS41, PTDSS1, ALDH18A1, RPS3A, SENP6, NRBP1, RPF1, RAD17, DDX42, SNRNP70, WDR33, CDCA5, TBCA, TRAPPC11, GPN3, TPRKB, CCT8, GPS1, PPP2CA, TFB2M, PLK4,
EWSR1, TUBGCP4, MRPL10, PPP1R11, SEM1, RPP40, PPP2R1A, ACTR10, INTS7, SYMPK, MYBL2, HDAC3, AQP7, NUP88, ANAPC1, LRPPRC, CNOT1, IPO7, RPL34, RPL18A, LARS1, MED26, PPP1R10, EIF2B1, CFAP20,
RAD51, RPS23, PABPN1, TTK, TSEN54, PAICS, NFYC, HARS2, PLA2G10, NUP98, TBCC, RBBP8, KNL1, DDX27, GTF2H4, THOC3, CHCHD4, DCTN2, MRGBP, UQCRC1, PPP1R7, ANAPC15, SMNDC1, RFT1, MMS19,
CENPA, INTS8, DMAP1, PSMD2, NXF1, CCNK, RMI1, NSMCE1, MRPS6, STRAP, DDX21, RRP15, HJURP, EIF4G1, DDX51, DDX24, RPL36, XRCC5, APC, KRAS, RPL7A, MAD2L1, RPL15, VPS18, COPS2,
NOP14, UMPS, NOB1, GTF2E2, RPAP3, VIRMA, EIF6, CCNH, ST20-MTHFS, POLR2F, METTL3, HNRNPU, GET3, UTP3, VMA12, TMEM258, TTI2, TOMM40, MRPS22, VARS2, BCS1L, COASY, SRSF10, MRPL39, RAB10,
MRPL43, ATP6V1C1, THOC5, DR1, TUT1, CEP43, RPE, NAT10, VPS28, AHCY, TEDC1, SASS6, NDOR1, BRIX1, MZT1, AQR, ZBTB35, PFAS, EMC7, HMGCS1, NOC4L, MRTO4, FDXR, CDC42, SLC25A26,
RTF1, PPP2R3C, POLR3C, TTC27, GRWD1, ZWINT, LSM6, NCAPH2, KDM2A, TIPIN, DHX9, DPH6, NCAPD2, MVD, TBCD, HNRNPM, WDR3, POLG2, ANKRD49, ALG14, LENG8, ADAT2, UQCRH, PSMG2, RMP64,
WDR46, ZNF207, SDHB, NPAT, OIP5, RPN2, MRPL16, DDX11, URI1, MRPS7, MCM3AP, CTDP1, GFM1, SKP1, RPLP1, CSNK1A1, POLD2, MYLIP, RRP7A, RTRAF, XPO5, BOP1, VMA22, PREB, MRPL53,
EFR3A, PPIL4, EP400, REV3L, NAPA, TFAM, TSEN34, RFC4, NUBP2, EMC1, MRPS12, SNAP23, MED22, ZNF574, IPO13, EBNA1BP2, RPAP2, CTNNBL1, RPL23A, EFL1, EIF3B, GNB1L, PES1, MRPS5, SHQ1,
INS, ABCF1, ESS2, PPIL1, CFL1, COPZ1, DAP3, DDX18, IPO9, MRPL14, BANP, E4F1, VPS35, ZNG1B, TICAM2, HMGCR, UQCRFS1, NAA15, HEMK2, HAUS3, HNRNPL, DARS2, URM1, TERF2, SF3B6,
RBM28, RPSA, RPS2, INTS6, PDAP1, MRPS35, AP2S1, EXOSC3, RPS27, NUP54, GTF2H2C, CPSF3, RPA2, FARSA, INTS4, CACTIN, MED1, LSM4, TIMM9, WDR25, PNN, GTF3C5, CYCS, CCNB1, IMPDH2,
SNRPD3, TTI1, TSC22D2, DNAAF10, RGPD6, PSMG3, SGF29, SEC63, AKIRIN2, ZC3H8, MOCS3, KRTAP4-2, ANAPC13, H2BC13, PRRC2A, MRPL34, NUCLEOLIN, COA7, CHCHD1, VPS33A, SNRNP40, MRPS24, MRPL41, NAA35, POP1,
MFN2, ARGLU1, SULT1E1, HGS, PPIL2, FIP1L1, NSMCE2, POLR2H, SDHC, UGP2, ZMYND8, TOMM20, METAP2, PHF12, BANF1, MAU2, TMX2, WDR7, ERCC3, TLN1, RTTN, RPS21, UBA3, RBAK-RBAKDN, MRPS18B,
NCAPH, SNUPN, EXOSC7, NAA20, DDX52, YY1, ALG1, LSM11, CYC1, C9orf78, TTC4, COX17, FASTKD5, TOE1, SETD1A, AMD1, CCDC86, SRP19, ANAPC5, RBM19, ZNHIT6, BRCA1, TIMM13, RUMY2, PSMG1,
INTS14, TSC2, TXNL4B, MAX, EARS2, RARS1, RTF2, JAZF1, TSPYL5, TPI1, TIMM23, EEF1G, MRPL27, DNM1L, RBMXL1, YPEL5, FNTA, PRKRIP1, DNAJC11, ARPC4, UBE2L3, SFSWAP, ANKRD20A2P, RIF1, PSMB7,
ZBTB17, RAB7A, RPF2, CLSPN, METAP1, GGTLC2, DCTN3, NOLC1, CLASRP, MRPL17, MRPL55, DHFR, NOL8, ZNHIT3, SGO1, RNF4, MED7, CHTOP, MRPL9, CRKL, ORC4, MED23, RBBP4, SNRPB2, PMM2,
SPDL1, PSMB1, ZNF676, CDK11A, PPA2, NPM1, PYROXD1, SART3, TBL3, RPS7, DDOST, KAT5, CAP1, SRP68, UQCRB, PLRG1, CTU2, EIF4B, PGAM1, TPT1, RAD51D, RBM42, COG2, DRG1, TTC1,
GET1, TOP1, MRPS16, SEC61G, IFITM2, TUBA1C, YEATS4, NDUFS5, DDX23, TRA2B, MCMBP, MRE11, RNF168, COX5B, SRCAP, SUPT4H1, NUP107, H2BC14, DCPS, LIN54, PIK3CA, MRPL35, AAMP, AARS2, ACIN1,
GABPA, CRLS1, EXOSC9, FAM133B, CCND1, YEATS2, SMG7, GOLGA8K, RPL36AL, MRPL13, GMPPB, ADSS2, MRPL18, ZRANB2, NOP53, LTV1, GTF3C6, NKAPD1, TP53RK, ZC3H18, CAD, SARS2, DPH2, UTP18, UBE2H,
GMNN, SLC35B1, TIMM44, PRORP, CHTF8, AATF, SRFBP1, ATP5F1E, GBF1, ARPC3, COQ4, ZFC3H1, ILF2, LSG1, DNAAF5, NHP2, BRD2, URB2, NUMA1, COG4, MRPL15, NDUFAB1, MRPS34, DHX29, THG1L,
SLC2A1, BUB1, TCF7L2, EIF2B4, TADA1, SKP2, SP2, NUP160, CTR9, MRPL46, USP7, NAMPT, MED24, VPS54, ICE2, DHX16, CNOT9, NOL12, BARD1, GAR1, DOHH, EEF1B2, ZCRB1, NAA25, YAE1,
ING3, PTK2, PTPN11, UBE2D3, TSEN2, GTF2A1, NAPG, SNAPC4, HNF1A, TACC3, NCKAP1, CCDC174, UBE2J2, MRPS27, ELP2, DDX1, RCC1L, RNPS1, ERBB2, CCP110, COG6, MEPCE, UTP25, GTF3C1, BPTF,
POLRMT, ALYREF, CTNNB1, DHX36, KRABD5, CFLAR, PRPF40A, QRSL1, TWNK, NDC1, TAF3, SPCS3, PPP1CB, MED28, PFDN1, BDP1, INTS12, GTF2H1, VAC14, EIF1, POTEG, SRP9, TFIP11, TUBGCP6, FAF2,
DNAJC8, SIN3A, TAF2, PAF1, ATP6V1H, MYH9, MRPS25, BUD13, MRPL40, ZNF492, CCT5, NUP153, EPC2, CSNK2A1, METTL17, XRN1, DNLZ, SPCS2, UTP23, NUP62, UQCRQ, SMC6, STIL, DICER1, ELOC,
DPH1, COX5A, TIMCC, NUP35, UBE2S, ISCA2, FAM32A, ATP5F1D, PSAT1, PYM1, NXT1, UBIAD1, EXOC5, SINHCAF, MED18, ATIC, TADA3, RPIA, EIF2B5, KRT10, PDPK1, CDC40, RPL6, DET1, CNTROB,
TELO2, KTI12, DDX46, MED20, LIMS1, TEX10, VPS29, RGP1, NELFA, MIS12, FAM86B1, GSTT2B, CHMP7, ATP5F1C, CAB39, YAP1, COA6, OTOP1, SLC25A3, MCM6, SON, COX6C, DBF4, BCAS2, ILF3,
MGAT1, CENPE, POU5F1B, RNF40, DPF2, MTG2, PSMC1, KIF14, MRPL49, COQ2, TUBE1, TGS1, RCL1, EIF3J, KBTBD2, MOG, TBCE, ALG1L1P, TEN1, SMARCA5, MRPS9, TKT, ZNG1E, CNIH4, MED19,
CENPT, SKA3, NFYB, SYNCRIP, MED10, KMT2B, PDCD2, KRR1, NOC2L, GTF3C4, ORC3, COX19, STX18, RPL41, SETDB1, COA5, ZNF335, TBL1XR1, SMARCE1, PARN, HYPK, KLC2, NOTCH2NLA, C19orf53, TUBD1,
SEC16A, THOC6, USP37, MCL1, FPGS, ATP5MF, ACTR1A, MTRNR2L8, GJA3, CWF19L2, WDR83, STAMBP, LARS2, MYBBP1A, PRDM10, FBXW11, BRCA2, H2BC4, NOL7, IPPK, PPIE, RBBP6, OR11H1, DDX19A, RPUSD4,
CEP135, RANBP1, RBIS, TNNT2, ATL2, ORC1, LCE1C, NOM1, CEP85, MPHOSPH6, SLC9B1, NUDT4, TSSK4, ARGFX, RPL7L1, MTCH2, WAC, MRPL2, CBLL1, HSPA14, NSRP1, SDAD1, PCM1, GPHRA, MRPL54,
VRK1, BIRC6, SRRM2, KCTD10, UBA52, INTS15, ACTR8, PPY, SNRNP48, INTS10, CENPP, GABPB1, MRPS10, GOLGA6L1, MRPS28, NBPF3, STON1-GTF2A1L, GART, CEP131, PRPF39, PPCDC, ABHD13, SUCO, POLR1F, EIF3F,
POLR3D, MRPL51, NELFCD, DOLK, GFER, FDPS, MED9, NUDCD3, FIG4, ELOF1, CCDC59, TAF1B, ZNF253, CYFIP1, ADAT3, EDC4, UBC, YBX1, TCERG1, ARPC2, PTCD1, SAMM50, PPARGC1B, TFDP1, USF2,
PTPMT1, FLII, ISG20L2, CNN2, EXOSC1, NISCH, EEF2KMT, HSD17B12, MEN1, ANLN, VHL, ATP5F1B, AURKAIP1, GTF2F2, PTMA, ENO1, EXOC3, TIMM29, TRPM7, TTC7A, PTTG1, HNRNPR, UAP1, KNTC1, SDHAF2,
KLF5, COG1, NUP37, RAB18, TOX4, CCT6A, PIK3R4, PGM3, GLMN, MED21, TOMM70, PALB2, AP1G1, VPS72, DCTN4, CARS2, PSME1, SAMD4B, UTP11, H2BC6, XRCC3, GCN1, ELOA3BP, SDHA, NUDC,
SYVN1, VPS26A, CCNC, CEP152, SRRT, SPRTN, OR4K1, NSL1, ZNG1C, ORC5, ZNF816-ZNF321P, MRPL20, RNF8, MRPL28, SOS1, FNBP4, AIP, MED31, PARS2, ADRM1, FBXO28, DDX20, RAC1, NDUFS1, SREK1,
MBTD1, MCM3, MRPL37, HSP90B1, PPHLN1, SLC4A7, PPME1, SLC20A1, 729574, AK6, RANBP2, SURF6, ZNF407, ZNF559, MRPL36, TPK1, EPOP, SEC24A, LRRC37B, ZNF468, LAMTOR3, ACLY, SLC39A10, ARHGEF7, RRP1,
UROD, SCNM1, PSMC4, ARL4D, DNAJA1, HSCB, RTEL1, PMVK, C1D, MRPS26, WDR48, FTSJ3, UFM1, MCM10, NDUFA6, PPAT, TAF6L, HLA-C, PPIA, WDR70, RPS19BP1, KRTAP5-7, TUBB8, EIF2S2, DDA1,
PCYT1A, EXOC1, PSMD8, TRNAU1AP, SLBP, KIF20A, SETD2, RB1CC1, ERVW-1, ATP6V0D1, PNISR, UNC50, TAF1A, NPIPA1, PNO1, SARNP, NPEPPS, EXOC4, IL12RB2, MOK, LINC03124, CD101, ZNF687, TRMT5, NDUFAF3,
SSBP1, ZNF217, ERAL1, LST1, UBE2G2, PDCD6, INTS2, CFDP1, RABIF, DIDO1, STIMATE-MUSTN1, SRF, GLE1, MRPL23, SYNPO2L, RIOK2, PDCD7, RINT1, LIN52, COX11, ACTR5, COX10, FARS2, CEP97, AP1G2,
RBM15, H3C13, PRKAR2A, ASF1B, RPL28, CHMP4B, RPRD2, ZNF254, SPDYE2, PNKP, TBP, NPIPA5, PRRC2C, TAS2R10, CDC26, OGDH, GEMIN7, GOLGA8R, H2AX, DDX19B, TIMM17A, UBE2C, ARMC5, UXS1, ZFP69B,
FIS1, HMGN2, XRCC2, USP39, RAB11A, FAM25G, MRPL32, RHOA, NDUFAF8, BAP1, ATXN7L3, GALP, DNM1, PPP1CA, MSH2, RHEB, HAPSTR1, NUCB1, USP10, LRRC37A3, RNF19A, MRPL3, ANKRD36, TAF1D, SUPT20H,
YPEL1, PEDS1-UBE2V1, SPRING1, MYO1H, POGZ, GADD45GIP1, DNMT1, H2BC15, NDUFA11, RNF20, PITRM1, EMC4, CRACD, NME5, TEDC2, NFKBIE, MDC1, POLR1G, GAK, CENPL, INTS13, NOS1AP, DDX6, PPRC1, NRDC,
PCDHA4, COG8, TRIR, AGAP6, ELOVL1, SKA1, METTL1, ADAR, RBM12, JMJD6, CDX2, TMED2, ATP5ME, ASNSD1, FRG2, MORC2, PWP1, SRPRA, E2F6, MRPL24, SAP130, PSPC1, HMGA1, OR7A17, CDK2,
CMIP, WDR26, COX15, HNRNPCL1, TSSK6, LSM5, MT2A, DDX5, SRPRB, TUBA1B, SEC61B, EDAR, MARK2, NCOA4, KATNB1, ISCA1, MRPL50, GOLGA6L6, ZCCHC9, DNTTIP2, DERL2, MRPL1, DIMT1, ATP5PB, RRP9,
PALM, SOX9, CRIPT, LPA, ZBED11, NAGLU, NSUN4, CSDE1, SLC25A19, BRK1, RBM27, PRPF18, GNL3, EXOC7, LTB4R2, SEC62, RPL26L1, OR1D2, LIAS, TERF1, COX4I1, GSDMA, TRIM49C, CDK5RAP2, SLMAP,
AASDHPPT, THAP12, VPS37A, DRAP1, YWHAZ, MAEA, C12orf56, PFDN5, UQCC1, TADA2B, KRT8, MST1, LEO1, MRPS31, SIGLEC14, KPNA6, UTP6, HAUS8, TMSB10, GOLGA6D, RPL29, TRMT6, CENPC, COQ5, CEP68,
BTF3, GTF3C3, H2BC3, FOXD4L6, MIPEP, NASP, ACTR1B, WDR4, CHMP3, PRMT7, GCSH, SERBP1, MSTO1, PCNT, BCAR1, NELFE, CCAR1, MRPS18A, GTF2H3, AGAP5, MEX3A, FRG2C, FXN, TMEM240, GPI,
CXXC1, NPB, HNRNPA1L2, PPP1R14B, SLC7A5, KCNK4, TBC1D3B, TM7SF2, KLHDC8A, MTHFD1, BORCS5, H2AC4, OR4A47, H2AC20, NDE1, PC, COXFA4, MRPS2, H3-3A, MIGA2, ASNS, CIAO2A, C1QTNF4, CAND1, SPTLC1,
TSFM, KCNE2, LTBP3, NAF1, ATRIP, MTA2, PIP5K1A, LINC02875, RAB4A, MAPRE1, NDUFA2, ZFP90, DENND2C, ITGA9, NUP188, CLK2, JPH4, HOXC10, RAD51C, STK40, GNG3, ABHD17A, DNAJC9, COP1, SLC35G6,
SOD2, TVP23C, NDUFS3, FBXW12, SMC5, BRD8, TAPT1, ATXN10, PRP4K, GTPBP10, BECN1, PARL, CDK13, KDM8, TEFM, NDUFA9, LIPM, TMEM82, RPL17-C18orf32, TTF2, DPY19L2, NDUFB3, ATG13, ITGB7, NEMF,
RAC3, CPSF6, CHMP1A, DLST, WTAP, NBPF15, LPCAT3, SLX9, CPNE7, WAPL, GON4L, ZSWIM8, LRP4, LRRC1, ZPBP2, ZGRF1, NEK6, TEAD4, SELENOK, BET1, NDUFB10, MTRNR2L1, UBA6, SUGT1, PRAC1,
MIX23, RHOQ, FIBP, VEZT, E2F3, HNRNPA0, DLD, DNAJC13, CYB5R4, YJEFN3, NOP9, NOL11, DNAJB12, ANAPC10, UBQLN4, SEPHS2, PET117, RBX1, OSBP, TMEM41A, CHD8, ARL8B, TOR2A, MZF1, MIMS1,
ARMC6, NME6
